Organism: Homo sapiens
Source: Harmonizome dataset Tahoe Therapeutics Tahoe 100M Perturbation Atlas
Set type: drug perturbation
Association: gene-drug perturbation associations by differential expression of gene following drug perturbation
Measurement: gene expression by RNA-seq

Increased expression (100):
- TXNRD1 (thioredoxin reductase 1)
- PDE4D (phosphodiesterase 4D)
- MYOF (myoferlin)
- CYP24A1 (cytochrome P450 family 24 subfamily A member 1)
- NR3C1 (nuclear receptor subfamily 3 group C member 1)
- IGFBP5 (insulin like growth factor binding protein 5)
- PCBP2 (poly(rC) binding protein 2)
- PM20D1 (peptidase M20 domain containing 1)
- DSPP (dentin sialophosphoprotein)
- CPE (carboxypeptidase E)
- RNF213 (ring finger protein 213)
- S100P (S100 calcium binding protein P)
- GRAMD1B (GRAM domain containing 1B)
- CES1 (carboxylesterase 1)
- GCLC (glutamate-cysteine ligase catalytic subunit)
- RPS3 (ribosomal protein S3)
- IRS2 (insulin receptor substrate 2)
- LMO7 (LIM domain 7)
- TOP1 (DNA topoisomerase I)
- FTL (ferritin light chain)
- MACF1 (microtubule actin crosslinking factor 1)
- SVIL (supervillin)
- GNPDA1 (glucosamine-6-phosphate deaminase 1)
- RIMS2 (regulating synaptic membrane exocytosis 2)
- SPAG9 (sperm associated antigen 9)
- NTN4 (netrin 4)
- TBC1D22A (TBC1 domain family member 22A)
- HYOU1 (hypoxia up-regulated 1)
- FZR1 (fizzy and cell division cycle 20 related 1)
- GAREM1 (GRB2 associated regulator of MAPK1 subtype 1)
- RPS12 (ribosomal protein S12)
- ELL2 (elongation factor for RNA polymerase II 2)
- DOCK5 (dedicator of cytokinesis 5)
- PPFIA1 (PPFI scaffold protein A1)
- LANCL2 (LanC like glutathione S-transferase 2)
- MLPH (melanophilin)
- EEF2 (eukaryotic translation elongation factor 2)
- KIAA0319 (KIAA0319)
- RPL3 (ribosomal protein L3)
- ZC3H12B (zinc finger CCCH-type containing 12B)
- PLEC (plectin)
- LIMCH1 (LIM and calponin homology domains 1)
- HSP90B1 (heat shock protein 90 beta family member 1)
- CTNND1 (catenin delta 1)
- CTNNA1 (catenin alpha 1)
- RNF19A (ring finger protein 19A, RBR E3 ubiquitin protein ligase)
- ENO1 (enolase 1)
- DSCAM (DS cell adhesion molecule)
- MYH9 (myosin heavy chain 9)
- WWOX (WW domain containing oxidoreductase)
- JAK1 (Janus kinase 1)
- MYO5B (myosin VB)
- BCAR3 (BCAR3 adaptor protein, NSP family member)
- DYNC1H1 (dynein cytoplasmic 1 heavy chain 1)
- SMAD3 (SMAD family member 3)
- UBC (ubiquitin C)
- AGO2 (argonaute RISC catalytic component 2)
- HSP90AB1 (heat shock protein 90 alpha family class B member 1)
- TES (testin LIM domain protein)
- UGDH (UDP-glucose 6-dehydrogenase)
- DTNB (dystrobrevin beta)
- ANKRD11 (ankyrin repeat domain 11)
- GOLGB1 (golgin B1)
- KRT80 (keratin 80)
- NQO1 (NAD(P)H quinone dehydrogenase 1)
- NFE2L1 (NFE2 like bZIP transcription factor 1)
- CANX (calnexin)
- APP (amyloid beta precursor protein)
- HDLBP (high density lipoprotein binding protein)
- EPAS1 (endothelial PAS domain protein 1)
- BMP6 (bone morphogenetic protein 6)
- PACSIN2 (protein kinase C and casein kinase substrate in neurons 2)
- SLC7A11 (solute carrier family 7 member 11)
- MAP7 (microtubule associated protein 7)
- LDHA (lactate dehydrogenase A)
- ATOSA (atos homolog A)
- CALR (calreticulin)
- SRRM2 (serine/arginine repetitive matrix 2)
- DNAJC3 (DnaJ heat shock protein family (Hsp40) member C3)
- MED13L (mediator complex subunit 13L)
- LRP12 (LDL receptor related protein 12)
- DTNA (dystrobrevin alpha)
- CAMTA1 (calmodulin binding transcription activator 1)
- MTHFD2 (methylenetetrahydrofolate dehydrogenase (NADP+ dependent) 2, methenyltetrahydrofolate cyclohydrolase)
- DDX17 (DEAD-box helicase 17)
- GPAT3 (glycerol-3-phosphate acyltransferase 3)
- EIF1 (eukaryotic translation initiation factor 1)
- NAP1L1 (nucleosome assembly protein 1 like 1)
- SIPA1L2 (signal induced proliferation associated 1 like 2)
- CTBP2 (C-terminal binding protein 2)
- DHFR (dihydrofolate reductase)
- NPM1 (nucleophosmin 1)
- NEBL (nebulette)
- PDE8A (phosphodiesterase 8A)
- PTPRD (protein tyrosine phosphatase receptor type D)
- ID3 (inhibitor of DNA binding 3)
- HNRNPA1 (heterogeneous nuclear ribonucleoprotein A1)
- EPRS1 (glutamyl-prolyl-tRNA synthetase 1)
- MARS1 (methionyl-tRNA synthetase 1)
- NR4A1 (nuclear receptor subfamily 4 group A member 1)

Decreased expression (100):
- TMSB10 (thymosin beta 10)
- LAMC2 (laminin subunit gamma 2)
- PTPRM (protein tyrosine phosphatase receptor type M)
- GAPDH (glyceraldehyde-3-phosphate dehydrogenase)
- ACTG1 (actin gamma 1)
- CAV1 (caveolin 1)
- PITPNC1 (phosphatidylinositol transfer protein cytoplasmic 1)
- ERO1A (endoplasmic reticulum oxidoreductase 1 alpha)
- OSMR (oncostatin M receptor)
- THSD4 (thrombospondin type 1 domain containing 4)
- CXCL8 (C-X-C motif chemokine ligand 8)
- ZMYND8 (zinc finger MYND-type containing 8)
- NDRG1 (N-myc downstream regulated 1)
- CEACAM6 (CEA cell adhesion molecule 6)
- EFNA5 (ephrin A5)
- STC1 (stanniocalcin 1)
- S100A10 (S100 calcium binding protein A10)
- MCTP1 (multiple C2 and transmembrane domain containing 1)
- PHLDB2 (pleckstrin homology like domain family B member 2)
- MT2A (metallothionein 2A)
- PTGS2 (prostaglandin-endoperoxide synthase 2)
- EGFR (epidermal growth factor receptor)
- SOD2 (superoxide dismutase 2)
- SHANK2 (SH3 and multiple ankyrin repeat domains 2)
- CD55 (CD55 molecule (Cromer blood group))
- HERC4 (HECT and RLD domain containing E3 ubiquitin protein ligase 4)
- PTPN12 (protein tyrosine phosphatase non-receptor type 12)
- RICTOR (RPTOR independent companion of MTOR complex 2)
- LAMA4 (laminin subunit alpha 4)
- LRP1B (LDL receptor related protein 1B)
- STAT1 (signal transducer and activator of transcription 1)
- CALM1 (calmodulin 1)
- RIN2 (Ras and Rab interactor 2)
- ATG7 (autophagy related 7)
- SERPINB1 (serpin family B member 1)
- PHLDA1 (pleckstrin homology like domain family A member 1)
- NHS (NHS actin remodeling regulator)
- TPT1 (tumor protein, translationally-controlled 1)
- PARP14 (poly(ADP-ribose) polymerase family member 14)
- NAMPT (nicotinamide phosphoribosyltransferase)
- PATJ (PATJ crumbs cell polarity complex component)
- MYO1D (myosin ID)
- NABP1 (nucleic acid binding protein 1)
- MAP3K20 (mitogen-activated protein kinase kinase kinase 20)
- CEACAM5 (CEA cell adhesion molecule 5)
- SP100 (SP100 nuclear body protein)
- PARD3 (par-3 family cell polarity regulator)
- MYL12A (myosin light chain 12A)
- B2M (beta-2-microglobulin)
- CST3 (cystatin C)
- GBE1 (1,4-alpha-glucan branching enzyme 1)
- NRIP1 (nuclear receptor interacting protein 1)
- HLA-B (major histocompatibility complex, class I, B)
- MAML2 (mastermind like transcriptional coactivator 2)
- BRIP1 (BRCA1 interacting DNA helicase 1)
- SEMA4B (semaphorin 4B)
- CD99 (CD99 molecule (Xg blood group))
- KLF5 (KLF transcription factor 5)
- PRKCA (protein kinase C alpha)
- CDCP1 (CUB domain containing protein 1)
- RPL35A (ribosomal protein L35a)
- PRRC2C (proline rich coiled-coil 2C)
- S100A9 (S100 calcium binding protein A9)
- TMTC2 (transmembrane O-mannosyltransferase targeting cadherins 2)
- MX1 (MX dynamin like GTPase 1)
- KCNMA1 (potassium calcium-activated channel subfamily M alpha 1)
- P4HA1 (prolyl 4-hydroxylase subunit alpha 1)
- RAB1A (RAB1A, member RAS oncogene family)
- GSK3B (glycogen synthase kinase 3 beta)
- H1-0 (H1.0 linker histone)
- BMAL2 (basic helix-loop-helix ARNT like 2)
- BTG1 (BTG anti-proliferation factor 1)
- SERPINE2 (serpin family E member 2)
- SLC25A37 (solute carrier family 25 member 37)
- TRAF3 (TNF receptor associated factor 3)
- EGR1 (early growth response 1)
- SRGAP1 (SLIT-ROBO Rho GTPase activating protein 1)
- AKR1C1 (aldo-keto reductase family 1 member C1)
- AREG (amphiregulin)
- ELF3 (E74 like ETS transcription factor 3)
- PTMA (prothymosin alpha)
- TPM4 (tropomyosin 4)
- S100A6 (S100 calcium binding protein A6)
- ASAP1 (ArfGAP with SH3 domain, ankyrin repeat and PH domain 1)
- RIGI (RNA sensor RIG-I)
- ITGA6 (integrin subunit alpha 6)
- KRT8 (keratin 8)
- VEGFC (vascular endothelial growth factor C)
- GPC6 (glypican 6)
- DISC1 (DISC1 scaffold protein)
- RBPJ (recombination signal binding protein for immunoglobulin kappa J region)
- KRT18 (keratin 18)
- NCOA7 (nuclear receptor coactivator 7)
- TBC1D8 (TBC1 domain family member 8)
- ITGB1 (integrin subunit beta 1)
- S100A11 (S100 calcium binding protein A11)
- NDUFV2 (NADH:ubiquinone oxidoreductase core subunit V2)
- EHBP1 (EH domain binding protein 1)
- IER3 (immediate early response 3)
- KDM2A (lysine demethylase 2A)

Set: Neratinib (maleate)_NCI-H1573
Neratinib (maleate) perturbation in NCI-H1573 cell line (Tahoe Therapeutics)
